Organism: Mus musculus
Source: Enrichr library SysMyo Muscle Gene Sets
Set type: genes differentially expressed in disease samples or models against controls
Resource: http://sys-myo.rhcloud.com/

Down-regulated or lower (122):
- 4930512H18Rik (RIKEN cDNA 4930512H18 gene)
- Aard (alanine and arginine rich domain containing protein)
- Adm (adrenomedullin)
- Ajuba (ajuba LIM protein)
- Amot (angiomotin)
- Ap1m2 (adaptor protein complex AP-1, mu 2 subunit)
- Ap1s2 (adaptor-related protein complex 1, sigma 2 subunit)
- Aplnr (apelin receptor)
- Arg1 (arginase, liver)
- Asb4 (ankyrin repeat and SOCS box-containing 4)
- Atp11c (ATPase, class VI, type 11C)
- Ca14 (carbonic anhydrase 14)
- Cd24a (CD24a antigen)
- Cdcp1 (CUB domain containing protein 1)
- Cdh1 (cadherin 1)
- Cep170b (centrosomal protein 170B)
- Cited2 (Cbp/p300-interacting transactivator, with Glu/Asp-rich carboxy-terminal domain, 2)
- Cldn4 (claudin 4)
- Cldn6 (claudin 6)
- Cldn7 (claudin 7)
- Crabp1 (cellular retinoic acid binding protein I)
- Crabp2 (cellular retinoic acid binding protein II)
- Cripto (cripto, EGF-CFC family member)
- Csrp2 (cysteine and glycine-rich protein 2)
- Cyp26a1 (cytochrome P450, family 26, subfamily a, polypeptide 1)
- Dab2 (disabled 2, mitogen-responsive phosphoprotein)
- Dact1 (dishevelled-binding antagonist of beta-catenin 1)
- Dcaf12l1 (DDB1 and CUL4 associated factor 12-like 1)
- Dmrta2 (doublesex and mab-3 related transcription factor like family A2)
- Dnmt3b (DNA methyltransferase 3B)
- Elp1 (elongator complex protein 1)
- Elp2 (elongator acetyltransferase complex subunit 2)
- Eml4 (echinoderm microtubule associated protein like 4)
- Epcam (epithelial cell adhesion molecule)
- Epha4 (Eph receptor A4)
- Ephb1 (Eph receptor B1)
- Esrp1 (epithelial splicing regulatory protein 1)
- Fam117a (family with sequence similarity 117, member A)
- Fgd6 (FYVE, RhoGEF and PH domain containing 6)
- Fgf8 (fibroblast growth factor 8)
- Fhl1 (four and a half LIM domains 1)
- Fndc3c1 (fibronectin type III domain containing 3C1)
- Foxa1 (forkhead box A1)
- Foxh1 (forkhead box H1)
- Frat2 (frequently rearranged in advanced T cell lymphomas 2)
- Gata5 (GATA binding protein 5)
- Gatm (glycine amidinotransferase (L-arginine:glycine amidinotransferase))
- Gli2 (GLI-Kruppel family member GLI2)
- Gstt1 (glutathione S-transferase, theta 1)
- H2bc27 (H2B clustered histone 27)
- H4c11 (H4 clustered histone 11)
- Has2 (hyaluronan synthase 2)
- Hdgf (heparin binding growth factor)
- Hmga2 (high mobility group AT-hook 2)
- Hoxa1 (homeobox A1)
- Hoxb1 (homeobox B1)
- Hoxb2 (homeobox B2)
- Hs3st3b1 (heparan sulfate (glucosamine) 3-O-sulfotransferase 3B1)
- Hsd11b2 (hydroxysteroid 11-beta dehydrogenase 2)
- Id1 (inhibitor of DNA binding 1, HLH protein)
- Il17rd (interleukin 17 receptor D)
- Inpp5f (inositol polyphosphate-5-phosphatase F)
- Irx3 (Iroquois related homeobox 3)
- Jag1 (jagged 1)
- Kcnk1 (potassium channel, subfamily K, member 1)
- Kctd12b (potassium channel tetramerisation domain containing 12b)
- Klk1 (kallikrein 1)
- Krt18 (keratin 18)
- Krt8 (keratin 8)
- Tbx1 (T-box 1)
- Lpar2 (lysophosphatidic acid receptor 2)
- Lsr (lipolysis stimulated lipoprotein receptor)
- Map7d2 (MAP7 domain containing 2)
- Mdk (midkine)
- Mgst2 (microsomal glutathione S-transferase 2)
- Mtcl1 (microtubule crosslinking factor 1)
- Nherf1 (NHERF family PDZ scaffold protein 1)
- Nkx2-6 (NK2 homeobox 6)
- Nkx3-1 (NK3 homeobox 1)
- Nr6a1 (nuclear receptor subfamily 6, group A, member 1)
- Otx2 (orthodenticle homeobox 2)
- Pde5a (phosphodiesterase 5A, cGMP-specific)
- Pgap1 (post-GPI attachment to proteins 1)
- Phlda2 (pleckstrin homology like domain, family A, member 2)
- Plekhf2 (pleckstrin homology and FYVE domain containing 2)
- Plet1 (placenta expressed transcript 1)
- Podxl (podocalyxin-like)
- Ppp1r3d (protein phosphatase 1, regulatory subunit 3D)
- Prdm1 (PR domain containing 1, with ZNF domain)
- Prkci (protein kinase C, iota)
- Prrx2 (paired related homeobox 2)
- Prtg (protogenin)
- Pyy (peptide YY)
- Rgs4 (regulator of G-protein signaling 4)
- Rims3 (regulating synaptic membrane exocytosis 3)
- Rassf4 (Ras association (RalGDS/AF-6) domain family member 4)
- Rnf149 (ring finger protein 149)
- Rprm (reprimo, TP53 dependent G2 arrest mediator candidate)
- Sall4 (spalt like transcription factor 4)
- Shisa2 (shisa family member 2)
- Sik1 (salt inducible kinase 1)
- Slc2a3 (solute carrier family 2 (facilitated glucose transporter), member 3)
- Sox17 (SRY (sex determining region Y)-box 17)
- Spin2c (spindlin family, member 2C)
- Spint1 (serine protease inhibitor, Kunitz type 1)
- Spry1 (sprouty RTK signaling antagonist 1)
- Svep1 (sushi, von Willebrand factor type A, EGF and pentraxin domain containing 1)
- Tafa2 (TAFA chemokine like family member 2)
- Tbx2 (T-box 2)
- Tcf7l1 (transcription factor 7 like 1 (T cell specific, HMG box))
- Tdrd12 (tudor domain containing 12)
- Tent5a (terminal nucleotidyltransferase 5A)
- Tes (testin LIM domain protein)
- Thbs4 (thrombospondin 4)
- Tiparp (TCDD-inducible poly(ADP-ribose) polymerase)
- Tlcd4 (TLC domain containing 4)
- Tnnc2 (troponin C2, fast)
- Tpm2 (tropomyosin 2, beta)
- Trim71 (tripartite motif-containing 71)
- Upp1 (uridine phosphorylase 1)
- Vsnl1 (visinin-like 1)
- Wnt2 (WNT family member 2)

Gene set: MGS1318 Murine left ventricle E9p5 v E8p5 GSE51483
Study: GSE51483
